Organism: Mus musculus
Source: Enrichr library HDSigDB Mouse 2021
Set type: gene signatures collected for Huntington's disease research
Resource: https://www.hdinhd.org/

Genes (37):
Polr2h, Uvssa, Cops6, Gps1, Cops5, Polr2k, Cops7a, Mdm2, Cops3, Polr2c, H2ac13, Cops7b, Polr2b, Polr2e, H2aj, Polr2i, Ercc8, Crebbp, Usp7, Polr2l, Polr2f, Cops4, Ddb1, H2ac20, Xab2,
Ep300, Cops8, Hmgn1, Polr2g, Polr2a, H2ac4, Polr2d, Nedd4, H2ac23, Ercc6, Cops2, Polr2j

Set: Nucleotide Excision Repair Step 1B: Transcription Coupled NER Recognition CHDI110
